Organism: Homo sapiens
Source: Harmonizome dataset LINCS L1000 CMAP Signatures of Differentially Expressed Genes for Small Molecules
Set type: small molecule perturbation
Association: gene-small molecule associations by differential expression of gene following small molecule perturbation
Measurement: gene expression by L1000 assay

Increased expression (50):
- 1060P11.3
- ADD3 (adducin 3)
- ADIRF (adipogenesis regulatory factor)
- ATF3 (activating transcription factor 3)
- BHLHE41 (basic helix-loop-helix family member e41)
- BLCAP (BLCAP apoptosis inducing factor)
- BTG2 (BTG anti-proliferation factor 2)
- CCDC92 (coiled-coil domain containing 92)
- CDKN1A (cyclin dependent kinase inhibitor 1A)
- CES2 (carboxylesterase 2)
- DDB2 (damage specific DNA binding protein 2)
- DMBT1 (deleted in malignant brain tumors 1)
- E2F2 (E2F transcription factor 2)
- EEF1A2 (eukaryotic translation elongation factor 1 alpha 2)
- FABP4 (fatty acid binding protein 4)
- FHL2 (four and a half LIM domains 2)
- GAS6 (growth arrest specific 6)
- GNAS (GNAS complex locus)
- H1-10 (H1.10 linker histone)
- H1-2 (H1.2 linker histone, cluster member)
- H2AC6 (H2A clustered histone 6)
- H2BC12 (H2B clustered histone 12)
- H2BC12L (H2B clustered histone 12 like)
- H2BC5 (H2B clustered histone 5)
- H2BC6 (H2B clustered histone 6)
- H2BC7 (H2B clustered histone 7)
- H2BC9 (H2B clustered histone 9)
- H3C10 (H3 clustered histone 10)
- H4C8 (H4 clustered histone 8)
- IDS (iduronate 2-sulfatase)
- JUND (JunD proto-oncogene, AP-1 transcription factor subunit)
- KRT18 (keratin 18)
- KRT8 (keratin 8)
- MSRB2 (methionine sulfoxide reductase B2)
- MVP (major vault protein)
- MXI1 (MAX interactor 1, dimerization protein)
- MYO6 (myosin VI)
- NELL2 (neural EGFL like 2)
- NNMT (nicotinamide N-methyltransferase)
- NUPR1 (nuclear protein 1, transcriptional regulator)
- PEG10 (paternally expressed 10)
- RETREG1 (reticulophagy regulator 1)
- SCAND1 (SCAN domain containing 1)
- SESN1 (sestrin 1)
- SLC67A1 (solute carrier family 67 member 1)
- SOCS2 (suppressor of cytokine signaling 2)
- STK26 (serine/threonine kinase 26)
- SULT1C2 (sulfotransferase family 1C member 2)
- TFF1 (trefoil factor 1)
- TPD52 (tumor protein D52)

Decreased expression (78):
- SMC4 (structural maintenance of chromosomes 4)
- UBE2C (ubiquitin conjugating enzyme E2 C)
- CPA3 (carboxypeptidase A3)
- H4C3 (H4 clustered histone 3)
- ENPP2 (ectonucleotide pyrophosphatase/phosphodiesterase 2)
- CDC20 (cell division cycle 20)
- RCC1 (regulator of chromosome condensation 1)
- TOP2A (DNA topoisomerase II alpha)
- EGFR (epidermal growth factor receptor)
- PSMG1 (proteasome assembly chaperone 1)
- STMN1 (stathmin 1)
- PCNA (proliferating cell nuclear antigen)
- SERBP1 (SERPINE1 mRNA binding protein 1)
- PAICS (phosphoribosylaminoimidazole carboxylase and phosphoribosylaminoimidazolesuccinocarboxamide synthase)
- USP1 (ubiquitin specific peptidase 1)
- TUBB (tubulin beta class I)
- CDC42 (cell division cycle 42)
- UGCG (UDP-glucose ceramide glucosyltransferase)
- TYMS (thymidylate synthetase)
- LRRC17 (leucine rich repeat containing 17)
- TMEM109 (transmembrane protein 109)
- CXCL12 (C-X-C motif chemokine ligand 12)
- KCTD12 (potassium channel tetramerization domain containing 12)
- NPM3 (nucleophosmin/nucleoplasmin 3)
- MCM4 (minichromosome maintenance complex component 4)
- BCHE (butyrylcholinesterase)
- CTSH (cathepsin H)
- HSPD1 (heat shock protein family D (Hsp60) member 1)
- ALOX5AP (arachidonate 5-lipoxygenase activating protein)
- YKT6 (YKT6 vesicular SNARE protein)
- FST (follistatin)
- MCM6 (minichromosome maintenance complex component 6)
- KRT23 (keratin 23)
- AK4 (adenylate kinase 4)
- PLP1 (proteolipid protein 1)
- GGH (gamma-glutamyl hydrolase)
- CKS2 (CDC28 protein kinase regulatory subunit 2)
- DEFB1 (defensin beta 1)
- F3 (coagulation factor III, tissue factor)
- MCM5 (minichromosome maintenance complex component 5)
- MLLT11 (MLLT11 transcription factor 7 cofactor)
- SERPINH1 (serpin family H member 1)
- PTGDS (prostaglandin D2 synthase)
- CXCL1 (C-X-C motif chemokine ligand 1)
- S100A2 (S100 calcium binding protein A2)
- DDIT4 (DNA damage inducible transcript 4)
- AUTS2 (activator of transcription and developmental regulator AUTS2)
- LMO4 (LIM domain only 4)
- RAD23B (RAD23 nucleotide excision repair protein B)
- HAL (histidine ammonia-lyase)
- CCNA2 (cyclin A2)
- TARBP1 (tRNA guanosine 2 -O-methyltransferase TARBP1)
- IGHM (immunoglobulin heavy constant mu)
- NREP (neuronal regeneration related protein)
- CLU (clusterin)
- GINS2 (GINS complex subunit 2)
- SPARC (secreted protein acidic and cysteine rich)
- KRT10 (keratin 10)
- TMEM97 (transmembrane protein 97)
- FABP5 (fatty acid binding protein 5)
- AQP3 (aquaporin 3 (Gill blood group))
- SORL1 (sortilin related receptor 1)
- LYPLA1 (lysophospholipase 1)
- FSCN1 (fascin actin-bundling protein 1)
- VCAN (versican)
- PLK1 (polo like kinase 1)
- LPAR1 (lysophosphatidic acid receptor 1)
- SERPINF1 (serpin family F member 1)
- POLE2 (DNA polymerase epsilon 2, accessory subunit)
- RFC2 (replication factor C subunit 2)
- GINS1 (GINS complex subunit 1)
- CSTA (cystatin A)
- LBR (lamin B receptor)
- NPM1 (nucleophosmin 1)
- SCGB2A1 (secretoglobin family 2A member 1)
- DMAC2L (distal membrane arm assembly component 2 like)
- HPRT1 (hypoxanthine phosphoribosyltransferase 1)
- FUS (FUS DNA/RNA binding protein)

Gene list: BRD-K37764012_PF-3758309_A375_24_h_3.33_um
